Gene set: CRCGN017_MCF10A.TP53.M_24H:L12
Species: Homo sapiens
Database: Harmonizome dataset Carcinogenome Chemical Perturbation Carcinogenicity Signatures
Description: isoprene 11.09 um perturbation at 24 h in MCF10A.TP53.M (Carcinogenome)
Set type: small molecule perturbation
Association: gene-small molecule perturbation associations by differential expression of gene following small molecule perturbation
Measurement: gene expression by L1000 assay

Increased expression (23):
ST3GAL5, STIMATE, SPAG4, CCP110, CASP2, KIF5C, CNRIP1, COMP, EPHA1, APEH, TIAM1, B3GAT1, APOL3, CXADR, PACSIN3, SCARA3, PRKCD, DENND2D, CYB561D2, NUDT2, EVPL, PYCARD, CFAP298

Decreased expression (31):
- BAG3 (BAG cochaperone 3)
- BASP1 (brain abundant membrane attached signal protein 1)
- HMG20B (high mobility group 20B)
- COG2 (component of oligomeric golgi complex 2)
- VDAC1 (voltage dependent anion channel 1)
- NPDC1 (neural proliferation, differentiation and control 1)
- GNAS (GNAS complex locus)
- CHORDC1 (cysteine and histidine rich domain containing 1)
- PPP2R3C (protein phosphatase 2 regulatory subunit B''gamma)
- PABPC1 (poly(A) binding protein cytoplasmic 1)
- ATP11B (ATPase phospholipid transporting 11B (putative))
- PHF20L1 (PHD finger protein 20 like 1)
- EEF2 (eukaryotic translation elongation factor 2)
- PRELID3B (PRELI domain containing 3B)
- WNT10B (Wnt family member 10B)
- ZNF556 (zinc finger protein 556)
- NOX5 (NADPH oxidase 5)
- ARFIP2 (ARF interacting protein 2)
- CRTAP (cartilage associated protein)
- CD99 (CD99 molecule (Xg blood group))
- NAXD (NAD(P)HX dehydratase)
- RPN2 (ribophorin II)
- PRDX5 (peroxiredoxin 5)
- RPL19 (ribosomal protein L19)
- RPL6 (ribosomal protein L6)
- CENPC (centromere protein C)
- GTF2E2 (general transcription factor IIE subunit 2)
- AHCTF1 (AT-hook containing transcription factor 1)
- ZBTB10 (zinc finger and BTB domain containing 10)
- NELFCD (negative elongation factor complex member C/D)
- HADHB (hydroxyacyl-CoA dehydrogenase trifunctional multienzyme complex subunit beta)
